# P4HA1

Organism: Homo sapiens
Source: Harmonizome dataset LINCS L1000 CMAP CRISPR Knockout Consensus Signatures
Set type: gene perturbation
Association: gene-gene associations by differential expression of gene A following perturbation of gene B
Measurement: gene expression by L1000 assay

prolyl 4-hydroxylase, alpha polypeptide I. This gene encodes a component of prolyl 4-hydroxylase, a key enzyme in collagen synthesis composed of two identical alpha subunits and two beta subunits. The encoded protein is one of several different types of alpha subunits and provides the major part of the catalytic site of the active enzyme. In collagen and related proteins, prolyl 4-hydroxylase catalyzes the formation of 4-hydroxyproline that is essential to the proper three-dimensional folding of newly synthesized procollagen chains. Alternatively spliced transcript variants encoding different isoforms have been described. [provided by RefSeq, Jul 2008] (NCBI Entrez Gene Database, 5033)

Increased expression (250):
TGM2, CHGB, WASHC4, GNAS, MGLL, MAP7, RHOBTB3, COL15A1, HMGCS2, BLNK, COQ8A, SLCO4A1, RPS4Y1, ENPP2, A2M, CXCL13, RGS5, SPATS2L, FGB, CRYBG1, TBX2, MED13, XPO7, GPATCH8, VSNL1,
AGT, CAMK2N1, SFRP1, PCDH9, LITAF, SNAP25, L1CAM, NEBL, ANKRD28, CHD9, UBXN7, SPINK2, TBC1D1, SATB2, ACSL1, APBB2, SLC39A6, GALNT12, CHP1, FGG, XYLT1, ZNF185, EGR1, RGCC, GARRE1,
C1S, TNC, PODXL, SPRR3, TCF4, LAMB1, PLAU, ZFP36L2, DHRS2, KANK2, KDM5D, HK2, ITGA6, FGFBP1, COL9A3, LRRFIP1, FOXN3, FGA, OAS3, NRCAM, NFKBIE, EHBP1, TICAM1, FRS2, PGAM1,
OLFM1, CSRP2, MELK, G0S2, TLK2, KMT2A, EEF1A2, CA2, ABHD17B, CEACAM6, PALLD, BACH2, UPF2, SLC39A14, BCL6, PDE8B, SPINK1, FABP7, UBR5, CRK, PRNP, PHACTR2, NEFM, MAT2A, HSD17B2,
FGFR3, LPIN1, CREB3L2, GLA, TNS3, IRS2, KIF14, AEBP1, SASH1, CADM1, SLC2A1, RASA4, SOBP, RB1, SERPINA5, TBL1X, CLU, GRB7, PAX5, UPF3B, MTUS1, FOXD1, NR2F1, MX1, PARP4,
CASP2, KCNN4, ZKSCAN1, CDK5R1, SERPING1, AQP3, CDA, MITF, SIK1, HCRTR1, ASAP1, RHCG, EDEM1, RNF130, P2RX5, SPR, SLC2A5, TENT5A, MAP1LC3B, ACTA2, MARF1, FMO2, MYH11, PPM1D, SLC31A2,
BAG3, ID2, PTBP2, EMP1, RARRES2, ADCY1, PHLDA1, EPS8L2, GPRC5A, SLC27A2, GDPD3, THSD7A, ACKR1, SVEP1, NMNAT2, CUX1, PURA, ST6GAL1, CEBPA, MYLK, NCOA2, CELSR2, ZYX, PRDX1, ACOT7,
BTG1, HLTF, FMR1, SCD, ABHD2, KLHL21, UBE2G2, PMP22, KLF9, SLC6A15, HELZ, S100A10, NMD3, ARFGEF2, HIP1, RTL8C, ATRX, LYST, PTCH1, SPOCK1, SLC6A14, PCMTD2, EIF6, SLC7A6, MBD2,
PNISR, ARL6IP5, MTF2, LPP, SLC25A32, TUBD1, ADM, HSD11B2, SLC1A3, CD93, VPS4B, TTR, INPP4B, BCAP31, GATA2, FASN, STX7, VWF, ZBTB35, GATM, TMEM158, ANKRD11, CANX, MPDZ, FAM13B,
ACTB, GPX3, MUC5B, SPARCL1, NCOA3, C1R, HYAL1, PIM1, ESRRG, OAS1, ETFB, COPS7A, PBX3, TMX4, PLVAP, ADGRG6, IRF8, POLR2D, PSMD10, ELF1, RAP2C, GGH, ESRP1, SLC6A8, CLIP1

Decreased expression (250):
TLR4, RNASE1, MDK, IGFBP2, NVL, CASP10, TFPI2, SELENOW, ARID4A, UCP2, CYBRD1, COL1A2, ADD3, DEGS1, XPNPEP1, CCL20, LY96, DNALI1, RTN2, PRKAR2B, ASRGL1, E2F2, PTPRN2, ADI1, DAPK1,
SCGB2A1, GIMAP6, MNAT1, MANSC1, DNAJA3, FAM171A1, WFDC2, DIRAS3, AAMDC, CSGALNACT1, COLEC12, PTGS2, KCNJ2, ZNF593, FUT8, CPVL, PIP, ARMCX2, AZGP1, BPHL, CLEC7A, TCEAL9, LPAR1, GSTP1, UCHL1,
PAPSS2, NUSAP1, ABCC4, ALOX5, MLPH, SST, FST, ANXA3, SCGB1D2, P4HA1, DHCR24, NQO1, AMDHD2, FCGBP, EPHX1, SPAG16, TMEM14B, SLC25A14, APOBEC3G, STEAP1, XIC, ECI2, PLAAT3, MYBPC2, THYN1,
PKP4, CHMP4A, CACNA2D2, PYCARD, MYL5, JCHAIN, CLGN, NSG1, PDGFC, GCH1, ZBTB18, TIMP1, NRN1, ALOX15B, LYRM4, SLC44A4, CRABP1, SIRT5, CYB5R1, PLA2G12A, PDGFRA, NSL1, SAMSN1, B9D1, DYNLT1,
MLF1, RESF1, CHN2, VSIG4, SLFN12, VNN1, DCLK1, KLK5, NCALD, NIBAN1, ADAMTS1, CDC42, UROS, TNNT1, NFU1, ICAM2, GMPR, C3AR1, PLAAT4, EPCAM, ITGA4, SULT1C2, AMIGO2, LRRC17, UROD,
TMOD1, CD320, THAP12, PSMA6, GPC4, LGMN, CD300A, OGFOD3, ATRAID, TMC5, DLK1, CSTPP1, PTP4A3, XCL1, BID, SIX2, FPR1, KIF1A, TBXAS1, AMPD1, CYBB, TNNI1, MCTP1, MCUB, PSPH,
MYCL, PFDN5, TSPYL5, GIMAP4, FTH1, MAP3K7CL, SRGN, MYBPC1, GALNT10, NINJ2, LGR5, KLF2, MEA1, APOC1, BCL2A1, SH3BGR, POLR2G, TEX30, GTPBP8, LTBP1, SHTN1, SMYD2, DRC9, CCDC28B, RER1,
MYL11, P2RY14, EFHC2, ITPR3, ZSCAN18, CLIC1, PAK1IP1, TMPRSS4, SMAD6, RCAN1, EXT1, ADSL, LY6H, PSMD13, SCG5, KCTD12, HPSE, AAGAB, UGDH, NECTIN3, CLEC10A, TIMM22, PPP3CB, FOXG1, NTS,
TNNI2, TRAPPC3, SMYD3, SOX17, ERAL1, CASP8, TXNDC9, ADAMDEC1, CLC, GPX1, GPR88, FCGR2B, GFOD3P, HIKESHI, ENPP4, CFI, ACP3, MEIS2, ADRA2A, SULT1A1, MAPKAPK5, THBS1, PENK, MRPL11, FKBP9,
SNCA, LARP6, CX3CR1, MYH2, EFNB2, ZNF274, SLC25A16, WSB1, TSPAN15, SIX1, PLAAT1, GALNT6, RPIA, CPB1, KCNS3, PDLIM3, MAGED1, ANO3, LDLRAD4, ARL3, SNAP23, MED7, TMEM106C, BST2, LST1

Link: https://ncbi.nlm.nih.gov/gene/5033
